Gene set: MAP2K6 knockdown 96h HEPG2
Species: Homo sapiens
Database: Enrichr library L1000 Kinase and GPCR Perturbations
Set type: genes differentially expressed after knockdown, knockout, mutation or overexpression of the named gene
Resource: https://clue.io/

Up-regulated or higher (300):
ACOX1, ACSL3, ACTR5, ACTR8, ADCYAP1R1, ADH7, AFG2B, AHSA1, AKIP1, ALPI, ANKFY1, AP3S2, APAF1, APC2, ARHGEF26, ARL15, ARMC8, ARNT, ATP1B1, ATP6V1C1, ATPAF2, BAIAP2L2, BICD1, BMP3, BRAF,
C10orf95, C1GALT1C1, C8A, CA5B, CBARP, CBX2, CCDC134, CCDC87, CCDC93, CDADC1, CDH19, CDK17, CDK8, CELF1, CENPC, CFAP46, CHAT, CHRM4, CHRM5, CHST11, CHST5, CLMN, CMAS, CNOT4, COQ3,
CREB3L1, CREBL2, CTNND2, CUL4A, CXCL13, CYB5B, CYP1B1, DBT, DIP2A, DIS3, DNAH17, DPY19L1P1, DRICH1, DTNA, DUSP21, DYNLT1, EEA1, EFEMP2, EIF4EBP2, EIF5, EPM2A, ERMP1, ETFA, EXOC5, FAM76A,
FAM90A1, FANCC, FBXO34, FGF3, FGR, FLJ11292, FLT3, FOXA1, FOXO4, FSTL3, G3BP1, G6PC2, GAB1, GAD2, GALNT3, GFOD1, GINS4, GJD2, GLRB, GNL3L, GNL3LP1, GNS, GP5, GPM6A, GPR63,
GPR75, GPRC5B, GPX5, GRSF1, GSTA1, GTF2I, H2BC12, HCRTR2, HEMK1, HERC4, HLA-DOA, HMBOX1, HNRNPK, HSPA1L, HTR1B, IDH3B, IDI2-AS1, IFNA1, IFT46, IL11, IL17A, INHBC, IQCH, ITGB3BP, KARS1,
KCMF1, KCNE2, KCNJ10, KCNK13, KCTD14, KDM5B, KIF14, KIF17, KIF23, KIF25-AS1, KIR3DX1, KRCC1, KRTAP1-1, KTN1, LGALS13, LIN37, LINS1, LOC100093698, LOC81691, LRRTM2, LSM4, MAP6D1, MAP9, MAPK4, MCTP2,
MOGAT2, MSRA, MTRF1L, MYLK3, NAA38, NCAM2, NCBP3, NCKIPSD, NDOR1, NEO1, NEU2, NEUROG3, NFKBIE, NPY2R, NPY6RP, NR4A3, NRXN2, OLIG2, OPHN1, OPN1SW, OPRD1, OR1G1, P2RY1, PAAF1, PAX1,
PCDH11Y, PDE1C, PDE6B, PDHA2, PDPR, PDYN, PHF20, PIBF1, PIK3R3, PIK3R4, PKP2, PLCB4, PLEKHM1, POU4F3, PPP1R13B, PPP1R14D, PPP1R3A, PPP2CA, PRO2012, PRPF40A, PRR34, PRY, PSG3, PSKH1, PSMD12,
PSMD5, PTPN11, PURG, PVT1, RAB4A, RAB6B, RAE1, RBBP9, RBMXL2, REV1, RFX1, RFX3, RHPN1-AS1, RNASEL, RP2, RPL6, RPRM, RPS26, RPS6KA6, RRAGB, RSRP1, RUSC2, SAMSN1, SATB2, SH2D3C,
SH3GL3, SHANK1, SI, SIPA1L1, SIRPA, SIRT4, SIRT5, SLC15A3, SLC19A4P, SLC28A2, SLC33A1, SLC49A3, SLC5A7, SLC8A1, SLC9A2, SLITRK3, SMAD5, SNAPC5, SNORA21, SPAST, SPECC1L, SPRR3, SPTSSA, SS18L1, SSX7,
ST3GAL5, STATH, STRN, STX7, STXBP5L, SYT2, TAF11, TAPBP, TAS2R3, TCTN1, TDRD12, TECPR2, TEX11, TGFB2, THAP9, TIAM2, TMEM41B, TMOD2, TPM1, TSEN2, TTF1, TUBB7P, TULP2, UBE2L6, UFL1,
UNC5C, USP39, VPS50, VPS53, VWA5A, WBP4, WDHD1, WHR1, WNT3, WSCD1, XIST, ZBED4, ZBTB3, ZER1, ZNF205-AS1, ZNF215, ZNF391, ZNF468, ZNF480, ZNF507, ZNF549, ZNF571, ZNF768, ZNF778, ZNF780B

Down-regulated or lower (300):
ACADVL, ADAM5, AKR1A1, ALG12, ALOX12B, ALPG, ANGPTL8, ANKH, ANKRD36, ANO1, ANXA4, AP1G2, ARF4, ARHGEF1, ARHGEF10L, ARHGEF11, ARHGEF16, ARHGEF2, ARHGEF3, ARHGEF4, ARHGEF5, ARL5A, ARMCX5, ASF1B, ATAD3A,
ATN1, ATP6V1B2, BAG1, BARX2, BCL2L10, BIRC5, BORCS8, C1QA, C3orf52, CABIN1, CACFD1, CACNA1B, CAPN11, CASR, CASZ1, CCDC33, CCR10, CD8A, CDCA3, CDK4, CDKN2A, CDKN2A-AS1, CFAP410, CHD7, CHEK1,
CHRD, CHRNA6, CHRNE, CHST8, CLCNKB, CLDN9, CNGB3, CNP, CORO7, CPLX2, CR2, CREBBP, CRYZ, CUL7, CYB561D2, CYP2U1, CYP4F12, DCAF1, DCAF7, DDX54, DEF6, DEXI, DHX58, DNA2, DSC3,
DUX1, ECH1, ECHDC1, EEF1AKMT2, EMC9, EPB42, ESR1, ETFB, EZH2, FAM186A, FAM53B, FLT3LG, FMO2, FOSL1, FOXN1, FRS3, FUT5, GABRD, GABRG3, GATA2, GDPD3, GEMIN4, GET1, GJA8, GLP1R,
GNAT1, GNRH2, GPR35, GRAP2, GRIK5, GRK2, GTF2H3, HDAC1, HEATR3, HIRIP3, HIVEP3, HKDC1, HOXB3, HS2ST1, HSD17B10, IBA57, IFT122, IGF2-AS, IGSF9B, IHH, IKZF4, IL9, INPP5D, INTS15, IP6K1,
IRF5, ITGB8, ITPR3, KAT6A, KAT6B, KCNAB3, KCNC2, KCNH1, KCNJ6, KCNK7, KCNN1, KCNQ1DN, KDM4C, KIF20B, KIF21B, KIF24, KIR2DS2, KLK15, KRT23, KRT33B, KRTAP5-9, LCAT, LHX5, LOC100507630, LOC730227,
LRRC8E, LY6G6C, MAD2L1BP, MADCAM1, MALT1, MAP2K2, MAPK11, MAPK13, MAPK8IP3, MAPRE2, MARCHF7, MCOLN1, MED16, MEPCE, MET, MLEC, MLLT10, MMP20, MOS, MOSPD3, MPZL2, MRE11, MRPS18A, MRPS30, MTA1,
NAGLU, NCLN, NDUFB7, NECTIN1, NOL6, NOL9, NOS3, NPBWR2, NPR2, NUBP2, NUDT7, OSBPL8, OXCT2, PACS2, PAX2, PCDHB1, PCIF1, PCNA, PDE8A, PEX6, PFDN1, PHF8, PHLDB1, PKMYT1, POFUT2,
POLR1E, POU6F1, PPARG, PPIA, PPP2R5A, PPP4R1, PRCC, PRDM8, PRKY, PROSER1, PRR3, PRSS1, PRSS53, PSME1, PTGES2, PTPRS, RARB, RCE1, RDH8, RHAG, RNF185, ROBO4, ROM1, RORA, RPS12,
RPS15A, RRP1, RRP8, RTEL1, S100A13, S100A6, S100G, SCGB2A1, SCN5A, SCP2, SDC1, SEC24C, SEMA3G, SEMA4G, SETD2, SF3A3, SF3B3, SH2D2A, SKIC2, SLC16A5, SLC25A14, SLC37A4, SLC39A1, SMARCA2, SPAG7,
SPCS3, SPHK2, SRF, STK24, STK25, STMN1, STXBP2, TACR1, TAOK2, TBC1D15, TBC1D29P, TCF15, TCF3, TCL6, TLE6, TMCC2, TMEM106B, TMEM109, TMEM135, TMEM14A, TMEM177, TMEM243, TMEM39B, TMSB4Y, TOM1,
TPI1, TRAF2, TRMT61A, TSPY1, TUFM, UBXN6, UCP3, UNC119, UPF3B, UPK3A, UQCRC2, USF2, USP19, USP6NL, USP8, VPS9D1, VRTN, WAS, YAP1, YIPF1, ZFP64, ZFX, ZNF276, ZNF282, ZNF444
